AC-73-GJ74_0.1uM
Homo sapiens, Harmonizome dataset NIBR DRUG-seq U2OS MoA Box Gene Expression Profiles

Dose=0.1uM, KU-55933, ATM Kinase Inhibitors;DNA Repair Inhibitors targeting ATM (Novartis, 5278396)

Link: https://pubchem.ncbi.nlm.nih.gov/compound/5278396
Set type: drug perturbation
Association: gene-drug perturbation associations by differential expression of gene following drug perturbation
Measurement: gene expression by RNA-seq

Increased expression (9):
LSM7 KRT18 RPL31 TRAP1 PPDPF CDC20 CCNI RPL18A DHPS
